# Setd2 Deficiency mouse GSE10113 sample 550

Organism: Mus musculus
Source: Enrichr library Gene Perturbations from GEO
Set type: genes differentially expressed after knockdown, knockout, mutation or overexpression of the named gene
Resource: http://www.ncbi.nlm.nih.gov/geo/

Up-regulated or higher (347):
1700023H06Rik, 2610034E01Rik, 3110040M04Rik, 4930486L24Rik, 5730437C12Rik, 5830474E16Rik, 9130008F23Rik, 9230114K14Rik, Ackr3, Actc1, Adamdec1, Adgrf5, Adgrl4, Adm, Aldh1a2, Alox5ap, Amotl2, Angpt1, Ankrd1, Anxa1, Anxa8, Aox4, Apln, Apof, Arg1,
Arhgdib, Armh4, Atosa, Atp6v0e2, AU023617, AU044157, AW111846, B130021B11Rik, B4galt4, Basp1, BC094435, BC100530, Birc2, Bmper, Ca6, Capsl, Cav1, Cbr3, Ccdc122, Ccdc80, Ccl12, Ccl2, Ccl3, Ccn1, Ccn2,
Ccnd1, Ccnd2, Ccng1, Ccng2, Cd109, Cd200, Cd276, Cd44, Cd52, Cdc25b, Cdh2, Cdkn1a, Cdkn1c, Cfap299, Cfap300, Cfap69, Cfap96, Chac1, Chic1, Chst15, Chst9, Cnn3, Cox6b2, Cpn2, Cpt1c,
Crabp1, Crim1, Csrp1, Cstpp1, Ct55, Ctla2a, Ctla2b, Cxcl10, D13Ertd150e, D1Ertd564e, Dact1, Ddit4, Ddx4, Ddx60, Dhdh, Dhx16, Dkc1, Dnajb14, Dpysl3, Dusp14, Dusp26, E030016H06Rik, Eda2r, Ednrb, Efemp1,
Efhc1, Egln3, Egr1, Entpd3, Ephx1, Eprn, Epyc, Esm1, F13a1, F3, F630007L15Rik, Fam174b, Fam43a, Fam47e, Fbxo15, Fbxo2, Fbxo36, Fcer1g, Fgf13, Fgfbp3, Fhod3, Filip1l, Foxa1, Fxyd6, Gadd45g,
Gap43, Gas1, Gask1b, Gata3, Gbp10, Gbp2, Gbp2b, Gbp3, Gbp6, Gbp7, Gdpd3, Gm13238, Gm3373, Gpihbp1, Gpr15lg, Gpr50, Gstk1, Gvin1, Gys2, Gzmc, Gzme, Gzmf, Gzmg, H2-Q7, H3c4,
Has2, Hdgfl3, Hk2, Hmga2, Hmgcll1, Hmgn3, Hoxa1, Hoxb2, Hoxb5os, Hoxc10, Hoxd8, Hs3st1, Hs6st2, Hspb8, Ier3, Ifi202b, Ifi205, Ifi211, Ifi44, Ifih1, Ifit1, Ifit1bl1, Ifit2, Ifit3, Ifitm3,
Igf1, Igfbp2, Igfbp3, Igtp, Iigp1, Ins2, Irgm1, Irgm2, Irx3, Isg15, Isg20, Iyd, Jun, Katnal2, Kcne3, Kcnj8, Kctd12, Kctd12b, Kctd15, Khdrbs3, Klkb1, Krt19, Lama1, Lama4, Ldoc1,
Lgals9, Loxl2, Lrp11, Lsp1, Ltf, Ly6h, Lyz2, Macrod1, Magea9, Mal2, Matn2, Mcub, Mdfic, Mei4, Mlf1, Mlkl, Mmp2, Pfn2, Mpo, Msh4, Myl4, Myl7, Nmi, Myzap, Nap1l2,
Nckap1l, Ndrg1, Nefl, Nepn, Nexn, Nipal2, Noct, Nppb, Nr2f1, Nts, Oas1a, Oasl2, Oit3, Olfm3, Opn3, P2ry14, P4ha1, P4ha2, Parp12, Parp14, Parp9, Pde3b, Pde4b, Pdgfc, Pdlim4,
Pecam1, Phlda3, Pierce1, Plac1, Pof1b, Ppp2r2b, Prkg2, Prl2a1, Prl2c2, Prl6a1, Prl7b1, Prl7d1, Prnd, Procr, Prom1, Prps2, Prrg3, Prrx2, Prss12, Prtg, Prune2, Psrc1, Ptgs2, Rab6b, Rdh5,
Rhoj, Rpl39l, Rrad, Rsad2, Rtp4, S100a11, Scara3, Sema3c, Sema3e, Serpinb9b, Serpinb9g, Serpinb9h, Serpine1, Serpine2, Shisa3, Shroom4, Slc10a4-ps, Slc16a3, Slc22a3, Slc2a9, Slc30a2, Slc38a1, Slc38a4, Slc6a20b, Slco4a1,
Slfn2, Smoc2, Smpx, Sox11, Sox17, Spaca1, Sparcl1, Sptssb, Stau2, Susd2, Susd4, Tagln, Tbx18, Tceal7, Tchh, Tgfbi, Tifa, Timp3, Tmem178, Tmem255a, Tmem26, Tmem47, Tnfrsf19, Tnnt2, Tpbg,
Tpm1, Tram1l1, Trim30a, Trim30d, Tspoap1, Uchl1, Unc45b, Upk3a, Upp1, Usp18, Vldlr, Vnn1, Vtn, Wasf1, Wfdc2, Wt1, Xaf1, Zfp600, Zfp979, Zglp1, Zmat1, Zmat3

Down-regulated or lower (253):
Olr1, Chst13, Slc23a1, Marveld2, Mgam, Serpina1a, Ceacam1, Emp3, Proc, Upb1, Zfp760, Zik1, Dram1, Calcrl, Stra6l, Zfp473, Fcgrt, Mfap3l, Naip6, Ocstamp, 9230102K24Rik, Xdh, Scd1, A130040M12Rik, Saa4,
Dpp7, Ydjc, Spink8, Ccdc125, Klc3, Mxra8, Stap2, B3gnt3, Fcgr3, C8a, Krt36, Prap1, Slc25a34, Etv5, Slc6a18, Slc38a6, Adgrg6, Ppbp, Xlr5a, Hpn, Slc25a31, Adamts5, Zfp61, Cyp4f16, Dusp4,
Sec16b, Ugt2b5, Smpdl3b, Eps8l3, Slc14a1, Irf6, Naip1, Catsperd, Vegfb, Abhd3, Mims2, Nudt11, Rnf17, Vps52, Gja4, Rnase4, Abhd8, Bst1, Bmp7, Naip2, Atp2c2, Ptprr, Adora2b, Aldh8a1, A1cf,
Pigg, Eaf2, Hsd17b8, C1qtnf12, Gckr, Gm14434, Hdc, Tjp3, Gm4988, Gstt1, Epb42, Xist, Xlr4b, Mylk3, Adh1, Unc5cl, Cox7a1, Ces2b, Rasal1, Tmem205, Gm3912, Crygn, AU021092, Fam167a, Ang,
Iqcg, BC048546, Myh14, Gabrp, Piwil2, Mpzl2, Plekhd1, Zscan18, Fuom, Sgk1, Bhmt2, Plg, Syce2, Clcn4, Col9a3, Slc39a8, Tmed6, Necab2, Pramel13, Slc22a2, Zfp994, Xlr4c, Serpina1c, Cfap57, Hhip,
Hesx1, Stag3, Cyp3a13, Aph1c, Hbb-b2, Tdh, Apoc1, Cutal, Ces2e, 2810047C21Rik1, Igsf5, Gm11545, Cyba, Rnf186, BC021785, Angptl3, Plekhd1os, BC028528, Abcb1a, Prdm14, Ncdn, Gimap9, Cidec, Tpp1, H2-Q10,
Dnah7b, Angptl6, Bco2, Fkbp6, Pex1, Glp1r, Plet1os, Rundc3b, Tmem252, 2010315B03Rik, Plek2, Vwf, Urah, Mgst2, F13b, Ceacam2, Ggt6, Lypd8, Acot12, Slc6a4, Saa1, Serpinb1a, Rpp25, Cltrn, Nat8,
Ggt1, Alb, Misp, Cyp4a12a, Ces2c, Plac8, Naaladl1, Serpina1b, Slc35g1, Espn, Muc1, A430005L14Rik, Pcdh17, Hbb-b1, Tmlhe, Dmrta2, Wnk4, Tnk1, Tspan8, Hpgds, AI661384, Tm4sf5, Mcrip2, Rhag, Slc6a19,
Mcf2l, Mcoln3, Npc1l1, Ogn, Pcsk9, Liph, Hal, Nme6, Rad1, Sult1d1, Meltf, Zfp418, Xlr3b, LOC102633824, Fnip2, Ly96, Ca5a, Ppargc1a, Naalad2, Stmn2, Slfnlnc, Rps6ka6, Aass, Tmem54, Uap1l1,
Ralgapa2, Pklr, Asb17, Platr4, Cela1, Fbp2, Itih3, AU015836, Limd1, Pi4k2b, Chac2, 3830403N18Rik, Stat6, Clps, Pnma5, Epop, B4galt6, Plekha6, Gm4349, Fbln7, Gm14226, Tle6, Lrrc19, Zdhhc2, Gcgr,
2210418O10Rik, Patl2, Card6

Study: GSE10113
